# LJP006 HS578T 24H-GSK-2126458-0.12

Organism: Homo sapiens
Source: Enrichr library LINCS L1000 Chem Pert
Set type: genes differentially expressed after treatment with a drug or compound
Resource: https://clue.io/

Up-regulated or higher (126):
N4BP2L1 PERP ZNF91 ENC1 STX1A CCN2 FEZ2 BPTF SH3BGRL JAG1 TCF7L2 ANK3 NR4A2 KCNN4 NMRK1 BCL11A ANGPTL2 GBP2 RGCC CAMK2N1 PDE4B ZNF292 AMIGO2 H2BC5 PLCB1
KIZ WASHC4 PEG3 LXN ETHE1 ASPN ZFPM2 H2AC6 MAFF CDKN1A EMP1 STAR SLC14A1 KRT19 CDC25B OPTN MYO6 KLHL24 HMGA2 RALGDS FXYD2 ETV1 SEMA6A CRABP2 PLXNA1
SHB DUSP6 VNN1 ITGBL1 ABCC3 NPTX2 F2R STON1 KIF5C CCNG2 CSNK2A2 EGR3 PLCG2 PLCL1 KRT18 DSP KRT23 TNFSF10 RGS10 CHN2 ANKRD36B EGR1 CEACAM6 TFPI ABCG1
ANXA4 F2RL1 CAMLG HSD17B2 SEMA3C EAPP FOXO4 SYNE3 CLEC2B TRPS1 LETMD1 CIRBP GASK1B FOSB DLK1 SLC6A8 IGBP1 CAV2 SOD2 PNRC1 GLG1 NT5E AZGP1 SYF2 HPGD
SOX4 F13A1 TPR TSPAN5 CDH3 CHI3L1 SERPINF1 SULF1 HBP1 COX7A1 KLF4 YPEL5 LPAR6 HECA SAT1 FAM8A1 MBNL2 AREG ST13 OGT ZNF277 PTPRO PSD3 IRS2 IRS1
RANBP9

Down-regulated or lower (91):
- AARS1 (alanyl-tRNA synthetase 1)
- ADM (adrenomedullin)
- ASCC3 (activating signal cointegrator 1 complex subunit 3)
- ASNS (asparagine synthetase (glutamine-hydrolyzing))
- BNIP3 (BCL2 interacting protein 3)
- BUD23 (BUD23 rRNA methyltransferase and ribosome maturation factor)
- CCND3 (cyclin D3)
- CDC25A (cell division cycle 25A)
- CDC6 (cell division cycle 6)
- CLU (clusterin)
- CTPS1 (CTP synthase 1)
- CYB5A (cytochrome b5 type A)
- CYP51A1 (cytochrome P450 family 51 subfamily A member 1)
- DDIT4 (DNA damage inducible transcript 4)
- DHCR24 (24-dehydrocholesterol reductase)
- DTL (denticleless E3 ubiquitin protein ligase adapter)
- EIF4EBP1 (eukaryotic translation initiation factor 4E binding protein 1)
- EIF5A (eukaryotic translation initiation factor 5A)
- ELAVL1 (ELAV like RNA binding protein 1)
- EMP2 (epithelial membrane protein 2)
- ENO1 (enolase 1)
- FEN1 (flap structure-specific endonuclease 1)
- FKBP14 (FKBP prolyl isomerase 14)
- FOLR1 (folate receptor alpha)
- GARS1 (glycyl-tRNA synthetase 1)
- GINS1 (GINS complex subunit 1)
- GINS2 (GINS complex subunit 2)
- GSTP1 (glutathione S-transferase pi 1)
- GSTT1 (glutathione S-transferase theta 1)
- HAT1 (histone acetyltransferase 1)
- HMGCS1 (3-hydroxy-3-methylglutaryl-CoA synthase 1)
- HSPA5 (heat shock protein family A (Hsp70) member 5)
- IARS1 (isoleucyl-tRNA synthetase 1)
- ICMT (isoprenylcysteine carboxyl methyltransferase)
- IDH1 (isocitrate dehydrogenase (NADP(+)) 1)
- KCNJ16 (potassium inwardly rectifying channel subfamily J member 16)
- LIG1 (DNA ligase 1)
- LRRC59 (leucine rich repeat containing 59)
- LSM4 (LSM4 homolog, U6 small nuclear RNA and mRNA degradation associated)
- MARS1 (methionyl-tRNA synthetase 1)
- MATN2 (matrilin 2)
- MCM2 (minichromosome maintenance complex component 2)
- MCM5 (minichromosome maintenance complex component 5)
- MLLT11 (MLLT11 transcription factor 7 cofactor)
- MTHFD2 (methylenetetrahydrofolate dehydrogenase (NADP+ dependent) 2, methenyltetrahydrofolate cyclohydrolase)
- MX1 (MX dynamin like GTPase 1)
- MYCBP (MYC binding protein)
- NEFL (neurofilament light chain)
- NME1 (NME/NM23 nucleoside diphosphate kinase 1)
- NME4 (NME/NM23 nucleoside diphosphate kinase 4)
- NUP98 (nucleoporin 98 and 96 precursor)
- PARP1 (poly(ADP-ribose) polymerase 1)
- PCCB (propionyl-CoA carboxylase subunit beta)
- PCLAF (PCNA clamp associated factor)
- PCNA (proliferating cell nuclear antigen)
- PDIA3 (protein disulfide isomerase family A member 3)
- PDIA6 (protein disulfide isomerase family A member 6)
- PEX11A (peroxisomal biogenesis factor 11 alpha)
- PFAS (phosphoribosylformylglycinamidine synthase)
- PGC (progastricsin)
- PHGDH (phosphoglycerate dehydrogenase)
- PIR (pirin)
- PLA2G15 (phospholipase A2 group XV)
- PLAC8 (placenta associated 8)
- POLE2 (DNA polymerase epsilon 2, accessory subunit)
- PSAT1 (phosphoserine aminotransferase 1)
- QDPR (quinoid dihydropteridine reductase)
- QPRT (quinolinate phosphoribosyltransferase)
- RAB5IF (RAB5 interacting factor)
- RFC2 (replication factor C subunit 2)
- RPN2 (ribophorin II)
- SDF2L1 (stromal cell derived factor 2 like 1)
- SLC16A3 (solute carrier family 16 member 3)
- SLC1A4 (solute carrier family 1 member 4)
- SLC25A13 (solute carrier family 25 member 13)
- SLPI (secretory leukocyte peptidase inhibitor)
- SNAP25 (synaptosome associated protein 25)
- SNRNP25 (small nuclear ribonucleoprotein U11/U12 subunit 25)
- SOAT1 (sterol O-acyltransferase 1)
- SORD (sorbitol dehydrogenase)
- SPP1 (secreted phosphoprotein 1)
- SQLE (squalene epoxidase)
- STXBP6 (syntaxin binding protein 6)
- TFRC (transferrin receptor)
- TIMELESS (timeless circadian regulator)
- TMEM97 (transmembrane protein 97)
- TOMM34 (translocase of outer mitochondrial membrane 34)
- TYMS (thymidylate synthetase)
- UCK2 (uridine-cytidine kinase 2)
- YARS1 (tyrosyl-tRNA synthetase 1)
- ZWINT (ZW10 interacting kinetochore protein)
